Organism: Mus musculus
Source: Enrichr library RNAseq Automatic GEO Signatures Mouse
Set type: genes differentially expressed between conditions of a GEO RNA-seq study

Up-regulated or higher (250):
3425401B19Rik, Abca4, Abcc6, AC149090.1, Adamts10, Adamts17, Adh1, Aff2, Agbl5, Akap9, Akr1c12, Alox12b, Ank2, Ank3, Ankle1, Anks4b, Apoa4, Apoc1, Apol7b, Arhgap32, Asb1, Asgr2, Atp6v0a4, Atp8a2, B4galnt2,
BC005561, BC034090, BC035947, Bcl9, Bicc1, Bnc2, C130074G19Rik, C1rl, C2cd5, Castor2, Ccdc160, Ccdc88c, Cdon, Cfb, Cfi, Chd6, Chmp4c, Clca1, Clec2h, Col11a1, Col1a1, Col27a1, Col8a2, Crot, Cry2,
Csf2rb, Cspp1, Cutal, Cyp2s1, Dhrs11, Dmxl1, Dnah11, Dnm3, Elovl2, Emp2, Enpp5, Eps8l3, Exph5, F2, F5, Fah, Fam20a, Fam20c, Fcgrt, Fgf1, Fmnl2, Fmo1, Fn1, Folr2, Foxa3,
Foxn3, Fras1, Frem2, Frs3, Rufy3, Gabbr1, Ghr, Gipc2, Glp1r, Gm21742, Gm28661, Gm5874, Gm8113, Gm8674, Gm8797, Gm8893, Golga4, Gria3, Gtf2ird1, Hacd4, Hdac11, Hoxb2, Hsd11b2, Icosl, Ikzf4,
Impact, Inava, Inhca, Ints6l, Irag1, Irs2, Itih2, Kansl1l, Rbp2, Kel, Kng1, Krt20, Lipc, Lpin2, Lrig3, Lrp4, Lrrc3, Mafb, Man2b2, Gckr, Marcksl1-ps4, Med12, Meis1, Mfsd2b, Mink1,
Mki67, Mpo, mt-Co1, mt-Co3, mt-Cytb, mt-Nd1, mt-Nd6, Mtmr11, Myh14, Mylip, Nadsyn1, Nbeal1, Nckap5, Necab1, Neil3, Nf1, Nlrc4, Nnt, Nphp3, Npnt, Nr1h4, Nr3c2, Nr5a2, Nxpe3, Osbpl6,
Patj, Pbld2, Pde6c, Per2, Phka2, Pid1, Pip5k1b, Pisd-ps2, Pkhd1l1, Plch1, Plekhg3, Plg, Pls1, Plxna2, Plxna4, Ppp1r9a, Prag1, Proc, Proz, Prss48, Prxl2a, Pstk, Ptpn14, Ptpn21, Rab11fip5,
Ralgapa2, Rcbtb1, Rcor3, Reln, Rhobtb1, Rims2, Rnase4, Rnf130, Rnf141, RP23-44P12.8, Rsf1, Ryr2, Sall2, Sardh, Scel, Selenbp2, Serpina1a, Serpina1b, Serpind1, Serpinf2, Sesn3, Sfi1, Sfmbt1, Sgk3, Sh3pxd2b,
Shank2, Sik3, Slc22a8, Slc25a36, Slc25a37, Slc26a1, Slc27a2, Slc51a, Slc60a2c, Slc6a18, Slc9a3, Sorl1, Sox6, Spta1, Srcin1, St6galnac3, Stat5b, Susd2, Taok3, Tbxas1, Tet1, Thra, Tia1, Timd2, Tmem130,
Tmem253, Tmem86b, Tnc, Tnks, Triml2, Tspan32, Tspan8, Ttll10, Unc5cl, Usp11, Vdr, Wdr7, Xpr1, Ypel4, Zbtb16, Zc3h12c, Zfp292, Zfp385b, Zfp395, Zfp518a, Zfp532, Zfp57, Zfp623, Zfp780b, Zfp783

Down-regulated or lower (250):
5031439G07Rik, Abhd6, Acly, Acp7, Acsl5, Actr2, Adra2b, Akt1, Anxa2, Aoc1l1, Apba1, Apol7e, Aqp9, Arhgdib, Arpc1b, Arpc4, Arvcf, Asns, Atp10a, Bak1, Bcat1, Bfsp1, Bhlhe41, Bicd2, Cald1,
Capg, Capn1, Cbx2, Ccdc170, Ccser1, Cd9, Cda, Cdc42se2, Cdkn1c, Ces1a, Chst2, Ckb, Clic4, Cmklr2, Crip2, Csf1r, Csgalnact1, Csnk1e, Csrp1, Ctnnbip1, Ctsd, Cul4b, Cyb5r3, Cyp11a1, Cyp17a1,
Cyria, Daxx, Dbi, Dbnl, Dhcr7, Dhrs9, Dynll1, Edem2, Ehd4, Eif1a, Eif2b4, Eif4ebp1, Elovl5, Endod1, Ephb1, Esam, Esd, Esyt2, Fam43a, Fam89a, Fdps, Fdx1, Flnc, Flt4, Frk,
Frmd6, Fscn1, Gale, Gm10273, Gm10443, Gm14494, Gm15427, Gm15710, Gm28040, Gm28900, Gm4332, Gm5776, Gm6863, Gm9761, Gm9794, Gnl1, Gpr50, Gramd2b, Grb2, Grhl2, H2-K1, H2-T7, H3f3b, Hbb-bs, Hmgcr,
Hmgn5, Homer2, Hopx, Hprt1, Hrc, Hs3st1, Hsd3b6, Hspa1a, Hspa1b, Htatsf1, Inpp4b, Insig1, Isg20, Isyna1, Itgav, Jam3, Junb, Kansl2-ps, Elk3, Kif1c, Klhl13, Kpna6, Ldhb, Ldlr, Lgals1,
Lhx6, Limk1, Litaf, Lrrc17, Lsp1, Maml3, Man1c1, Man2a1, Map7d1, Marcksl1, Mex3b, Mgat4a, Mgll, Mknk2, Mmp11, Mgat2, Mpc1, Mpzl3, Mrfap1, Msmo1, Mvd, Myadm, Myd88, Myo1b, Myo1c,
Nectin2, Nfkb2, Nppc, Ntaq1, Nucb2, Nup62cl, Oaf, Osbpl8, Paqr4, Pcbp3, Pde10a, Pea15a, Pgm2, Phldb1, Pik3ap1, Pla2g5, Plaur, Plcb4, Plcg2, Plekha2, Pmepa1, Poldip3, Pramel13, Prkch, Prl2c2,
Prl2c3, Prl3d1, Prl3d2, Prl7a1, Prmt2, Procr, Prrg4, Psip1, Ptgis, Ptgr1, Ptprn, Rab15, Rab43, Rap2a, Rap2c, Rhob, Rhou, Rhox12, Rims4, Rnd2, Rnf19b, Rpl9-ps6, Rtn4, Samd4, Sdf2l1,
Sema3e, Sema7a, Septin6, Septin9, Serinc2, Serpinb6b, Sh2b2, Sh2d5, Shroom1, Slc25a24, Slc37a2, Slc38a4, Slc41a1, Slc4a8, Slco2a1, Smpdl3b, Snrpn, Socs3, Sowahd, Sqle, Sqstm1, Srf, Srxn1, St3gal4, Star,
Taldo1, Tbrg1, Tfpi, Thbd, Tiam1, Tlcd3a, Tmed2, Tmem158, Tnfaip8l1, Tpm2, Tpm4, Tuba1c, Ubc, Ube2a, Ube2q2, Uck2, Unc119, Usp22, Vasp, Vcl, Vgf, Wdr1, Zfp667, Zwint, Zyx

Gene set: Usp22 Vasculature Formation Placenta GSE126069 1
Study: GSE126069
